TTYH3
Homo sapiens, Harmonizome dataset CM4AI KOLF21J CRISPRi Gene Perturbation Atlas

tweety family member 3. This gene encodes a member of the tweety family of proteins. Members of this family function as chloride anion channels. The encoded protein functions as a calcium(2+)-activated large conductance chloride(-) channel. [provided by RefSeq, Jul 2008] (NCBI Entrez Gene Database, 80727)

Set type: gene perturbation
Association: gene-gene perturbation associations by differential expression of gene A following perturbation of gene B
Measurement: gene expression by RNA-seq

Increased expression (224):
CPNE6, PGAM4, DNASE1L3, TNNI2, RAB13, TMEM151A, GLYAT, OSGIN1, TBX18, RASSF10, VSTM2A, PLIN4, EGFL6, SLC46A3, TBX20, ANGPT4, HABP2, TMEM141, TMEM212, FOLR1, ENPP7, SACK1A, SLC26A9, FBXL8, GJB5,
PAX8, HLA-DRB5, FAM216B, ATOH7, BMP5, TSHZ1, SPAG6, TIE1, ARSH, CD33, APOA5, C1R, FABP12, MS4A15, PAX5, ARHGAP36, TNFSF18, MFAP5, TNIP3, ADGB, RAPSN, ABCG5, TDRD9, C2orf80, NEUROD1,
DNAI1, LOC124909439, ZNF74, OTOF, ALX1, RHCG, FRG2C, KRT86, SRGN, SPRR2A, PDF, ABCC11, MMUT, DUSP29, GARIN1A, LOC124900192, NHERF4, DEFB109B, LOC124902436, CTXND1, GREP1, RHEX, UBE2L5, TEX13C, CATSPERZ,
FAM228A, ABCA8, S100B, APOBEC4, SCRT1, CD79A, PSAPL1, GOLGA6L4, FAM43B, EDAR, NXPE4, STAR, DDTL, ROPN1, MOV10L1, ARL14EPL, GATA2, PRDM7, CSAG3, MS4A5, TUBA4B, CCDC42, LRRN4CL, DLK1, WDR93,
PRB4, NLRP13, PDCD1, RBMXL2, TCEA3, NOG, DYDC1, CLDN34, DKK4, EFCAB9, GPR12, C11orf91, PRSS3, IGFBP7, CCL25, SPRN, ONECUT3, CPO, LRRC32, MORC1, CABP7, YTHDF2, PCDHGB6, CTNNBIP1, MAU2,
DEFB107B, MKRN2, CATIP, KLK5, KLK3, FSHR, SLCO2B1, NT5DC4, USP10, ADGRD1, NCR3, NKX6-1, P2RX3, IL1B, RNASE11, SLC6A17, NPHS2, SLC12A4, PAGE4, TLR10, CAGE1, C2CD4A, TMEM139, SERPINA5, LAMB4,
FIGLA, OR51I2, MAGEA12, SLC51B, SDSL, AHSG, CLCA1, NLRP6, FGF16, NLRP9, ARGFX, HTR4, SHBG, DRC1, PGM5, SPDYE2B, CASR, CEACAM20, PPP1R3G, GGN, KIF12, RNF224, PRSS57, BATF2, TBC1D28,
CARD6, SP100, PSORS1C2, DDX4, FADS6, PPEF2, POTEC, AQP10, VPS35, CXCL3, RBX1, F10, C17orf114, LENG9, RNF17, KIAA0586, SERPINF2, WDR18, RSPH10B, GNMT, TCTN1, VMAC, GTF2H1, MCM4, EHD1,
DDX27, APOM, NAE1, DLST, TIMM9, FAM50B, MTX3, GPATCH4, NOP10, AGFG1, EML5, NOP53, MTPAP, KCTD12, CTNNA3, ALKBH7, SAMSN1, TMEM106B, HECW2, ZFP36, IQCK, ATRAID, GLDN, RAC2

Decreased expression (105):
- HIC1 (HIC ZBTB transcriptional repressor 1)
- TGM2 (transglutaminase 2)
- SEC31B (SEC31 homolog B, COPII component)
- CD86 (CD86 molecule)
- PPEF1 (protein phosphatase with EF-hand domain 1)
- SLC6A1 (solute carrier family 6 member 1)
- TYK2 (tyrosine kinase 2)
- JPH2 (junctophilin 2)
- SOX7 (SRY-box transcription factor 7)
- FZD1 (frizzled class receptor 1)
- RHBDL2 (rhomboid like 2)
- ACTL8 (actin like 8)
- CSPG5 (chondroitin sulfate proteoglycan 5)
- DNAJB7 (DnaJ heat shock protein family (Hsp40) member B7)
- ADAM29 (ADAM metallopeptidase domain 29)
- TRAF3IP3 (TRAF3 interacting protein 3)
- CPLX1 (complexin 1)
- NUDT17 (nudix hydrolase 17)
- NR4A2 (nuclear receptor subfamily 4 group A member 2)
- FGF6 (fibroblast growth factor 6)
- FGF8 (fibroblast growth factor 8)
- SETD6 (SET domain containing 6, protein lysine methyltransferase)
- KYNU (kynureninase)
- RHOV (ras homolog family member V)
- GSTM3 (glutathione S-transferase mu 3)
- CD101 (CD101 molecule)
- PON3 (paraoxonase 3)
- ZNF404 (zinc finger protein 404)
- TNFRSF1B (TNF receptor superfamily member 1B)
- TMEM17 (transmembrane protein 17)
- DTX4 (deltex E3 ubiquitin ligase 4)
- ACADL (acyl-CoA dehydrogenase long chain)
- EPHA3 (EPH receptor A3)
- GLRB (glycine receptor beta)
- CAPN3 (calpain 3)
- KIFC2 (kinesin family member C2)
- SLC38A3 (solute carrier family 38 member 3)
- HSD11B1 (hydroxysteroid 11-beta dehydrogenase 1)
- IGSF10 (immunoglobulin superfamily member 10)
- INSL3 (insulin like 3)
- PWWP3B (PWWP domain containing 3B)
- ERVV-2 (endogenous retrovirus group V member 2, envelope)
- MUCL3 (mucin like 3)
- CCNA1 (cyclin A1)
- SPATA9 (spermatogenesis associated 9)
- TTC19 (tetratricopeptide repeat domain 19)
- CLIC5 (CLIC family member 5)
- CMKLR1 (chemerin chemokine-like receptor 1)
- MYO3B (myosin IIIB)
- NLRC3 (NLR family CARD domain containing 3)
- PKHD1L1 (PKHD1 like 1)
- SLC52A2 (solute carrier family 52 member 2)
- MAPKAPK5 (MAPK activated protein kinase 5)
- NIPAL1 (NIPA like domain containing 1)
- TMED6 (transmembrane p24 trafficking protein 6)
- CLEC4G (C-type lectin domain family 4 member G)
- COMMD3 (COMM domain containing 3)
- AHCYL2 (adenosylhomocysteinase like 2)
- LRRC37A (leucine rich repeat containing 37A)
- ARHGEF16 (Rho guanine nucleotide exchange factor 16)
- DCLK3 (doublecortin like kinase 3)
- PAICS (phosphoribosylaminoimidazole carboxylase and phosphoribosylaminoimidazolesuccinocarboxamide synthase)
- CPNE2 (copine 2)
- H3C11 (H3 clustered histone 11)
- TNFRSF8 (TNF receptor superfamily member 8)
- SMPDL3B (sphingomyelin phosphodiesterase acid like 3B)
- PXDNL (peroxidasin like)
- SMIM14 (small integral membrane protein 14)
- SMARCE1 (SWI/SNF related BAF chromatin remodeling complex subunit E1)
- TPCN2 (two pore segment channel 2)
- CDC40 (cell division cycle 40)
- SULT2B1 (sulfotransferase family 2B member 1)
- ZNF396 (zinc finger protein 396)
- SMPDL3A (sphingomyelin phosphodiesterase acid like 3A)
- ZBTB16 (zinc finger and BTB domain containing 16)
- ENPP3 (ectonucleotide pyrophosphatase/phosphodiesterase 3)
- PCDHGA5 (protocadherin gamma subfamily A, 5)
- AVEN (apoptosis and caspase activation inhibitor)
- C1orf21 (chromosome 1 open reading frame 21)
- SPAG5 (sperm associated antigen 5)
- RABGAP1L (RAB GTPase activating protein 1 like)
- DNAJC28 (DnaJ heat shock protein family (Hsp40) member C28)
- ATP8B3 (ATPase phospholipid transporting 8B3)
- AMPD3 (adenosine monophosphate deaminase 3)
- PAMR1 (peptidase domain containing associated with muscle regeneration 1)
- SAYSD1 (SAYSVFN motif domain containing 1)
- BATF3 (basic leucine zipper ATF-like transcription factor 3)
- FLT4 (fms related receptor tyrosine kinase 4)
- ARHGEF40 (Rho guanine nucleotide exchange factor 40)
- RAB8A (RAB8A, member RAS oncogene family)
- ATP13A3 (ATPase 13A3)
- SLC2A10 (solute carrier family 2 member 10)
- RERG (RAS like estrogen regulated growth inhibitor)
- CRB2 (crumbs cell polarity complex component 2)
- DLAT (dihydrolipoamide S-acetyltransferase)
- DAB1 (DAB adaptor protein 1)
- GAK (cyclin G associated kinase)
- HIRA (histone cell cycle regulator)
- NAPEPLD (N-acyl phosphatidylethanolamine phospholipase D)
- TTC31 (tetratricopeptide repeat domain 31)
- CDC37 (cell division cycle 37, HSP90 cochaperone)
- CEP76 (centrosomal protein 76)
- SPATS2L (spermatogenesis associated serine rich 2 like)
- AJAP1 (adherens junctions associated protein 1)
- ZNF485 (zinc finger protein 485)
